Organism: Homo sapiens
Source: Enrichr library LINCS L1000 Chem Pert
Set type: genes differentially expressed after treatment with a drug or compound
Resource: https://clue.io/

Up-regulated or higher (84):
GOLGA8B, CD44, RASSF2, TRIM22, PIK3CD, EPHA2, SGK1, AGRN, FAS, MT1H, CLU, TP53I3, CCND1, FADS3, PERP, MT1X, GAA, NT5E, CYFIP2, SYNGR3, ITGA3, ANXA4, BIRC3, PTGER4, HLA-DQB1,
TP53TG1, TNIP1, INPP1, RFX5, TIGAR, ABHD4, PNMA8A, GALC, GADD45A, IER5, BMP7, CCND2, PLXNB2, YPEL5, SDC4, GRN, COL4A5, NXN, WSB1, SERPINE1, BTG2, FDXR, STAT1, ABAT, GAS6,
NPEPL1, GSDME, CDKN1A, AREG, CALML3, TNFRSF10B, ZMAT3, SPATA20, ABCC3, EEF1A2, PHLDA2, RBKS, MT1G, SOCS1, PDGFA, HLA-DQA1, PON2, RHOD, LDLR, CXCL9, NACC2, TP63, SLC67A1, MT1F, DST,
DDB2, TST, PLXNA1, CADM1, CCNG2, MIR22HG, TAP1, SEMA3C, CCDC92

Down-regulated or lower (80):
- MCM3 (minichromosome maintenance complex component 3)
- UAP1 (UDP-N-acetylglucosamine pyrophosphorylase 1)
- ARL6IP1 (ARL6 interacting reticulophagy regulator 1)
- KIF20A (kinesin family member 20A)
- A2M (alpha-2-macroglobulin)
- SGCB (sarcoglycan beta)
- TCF7L2 (transcription factor 7 like 2)
- POLE2 (DNA polymerase epsilon 2, accessory subunit)
- NFIB (nuclear factor I B)
- EXOSC8 (exosome component 8)
- EIF5 (eukaryotic translation initiation factor 5)
- LDB2 (LIM domain binding 2)
- MAN1A1 (mannosidase alpha class 1A member 1)
- ZWILCH (zwilch kinetochore protein)
- PYCR1 (pyrroline-5-carboxylate reductase 1)
- CHPT1 (choline phosphotransferase 1)
- NR2F1 (nuclear receptor subfamily 2 group F member 1)
- PLK1 (polo like kinase 1)
- PRIM1 (DNA primase subunit 1)
- CDCA3 (cell division cycle associated 3)
- DEPDC1 (DEP domain containing 1)
- CCNB2 (cyclin B2)
- GATM (glycine amidinotransferase)
- TTK (TTK protein kinase)
- KIF23 (kinesin family member 23)
- CENPA (centromere protein A)
- PTCH1 (patched 1)
- PHGDH (phosphoglycerate dehydrogenase)
- ZDHHC6 (zDHHC palmitoyltransferase 6)
- TIPIN (TIMELESS interacting protein)
- TMPO (thymopoietin)
- STEAP1 (STEAP family member 1)
- S100P (S100 calcium binding protein P)
- MGP (matrix Gla protein)
- ABCE1 (ATP binding cassette subfamily E member 1)
- LBR (lamin B receptor)
- CHEK1 (checkpoint kinase 1)
- HMGB1 (high mobility group box 1)
- KIF14 (kinesin family member 14)
- NDC80 (NDC80 kinetochore complex component)
- YWHAH (tyrosine 3-monooxygenase/tryptophan 5-monooxygenase activation protein eta)
- FABP7 (fatty acid binding protein 7)
- SKP2 (S-phase kinase associated protein 2)
- HMGB2 (high mobility group box 2)
- PCOLCE2 (procollagen C-endopeptidase enhancer 2)
- LTF (lactotransferrin)
- USP1 (ubiquitin specific peptidase 1)
- OIP5 (Opa interacting protein 5)
- DSCC1 (DNA replication and sister chromatid cohesion 1)
- BIRC5 (baculoviral IAP repeat containing 5)
- CENPE (centromere protein E)
- NUSAP1 (nucleolar and spindle associated protein 1)
- GTF3A (general transcription factor IIIA)
- IGHM (immunoglobulin heavy constant mu)
- AURKB (aurora kinase B)
- CENPN (centromere protein N)
- ZNF22 (zinc finger protein 22)
- NRN1 (neuritin 1)
- ANP32B (acidic nuclear phosphoprotein 32 family member B)
- PSAT1 (phosphoserine aminotransferase 1)
- DBF4 (DBF4-CDC7 kinase regulatory subunit)
- CCNA2 (cyclin A2)
- RFC3 (replication factor C subunit 3)
- NCAPG (non-SMC condensin I complex subunit G)
- LPL (lipoprotein lipase)
- DLGAP5 (DLG associated protein 5)
- TPX2 (TPX2 microtubule nucleation factor)
- PTGES3 (prostaglandin E synthase 3)
- SRP72 (signal recognition particle 72)
- MKI67 (marker of proliferation Ki-67)
- SMC3 (structural maintenance of chromosomes 3)
- MCM4 (minichromosome maintenance complex component 4)
- TUBB (tubulin beta class I)
- GINS2 (GINS complex subunit 2)
- TCF4 (transcription factor 4)
- SPC25 (SPC25 component of NDC80 kinetochore complex)
- LYZ (lysozyme)
- PROM1 (prominin 1)
- IFITM1 (interferon induced transmembrane protein 1)
- CDK1 (cyclin dependent kinase 1)

Set: LJP008 A549 24H-CX-5461-10
